BRD-K82823804_-666_HT29_6.0_h_10.0_um
Homo sapiens, Harmonizome dataset LINCS L1000 CMAP Signatures of Differentially Expressed Genes for Small Molecules

Set type: small molecule perturbation
Association: gene-small molecule associations by differential expression of gene following small molecule perturbation
Measurement: gene expression by L1000 assay

Increased expression (22):
1060P11.3, AARS1, ASNS, CDK7, CLIC4, CRIP1, DDIT4, GAGE3, GRIA2, H2AC6, KIF14, KIF20A, LGALS1, MAN1A1, MAP7, MYCN, NUPR1, PCK2, PSAT1, SLC7A11, TSC22D3, VEGFA

Decreased expression (47):
- ALDH1A3 (aldehyde dehydrogenase 1 family member A3)
- ATP1B1 (ATPase Na+/K+ transporting subunit beta 1)
- AUTS2 (activator of transcription and developmental regulator AUTS2)
- C1R (complement C1r)
- C6orf62 (chromosome 6 open reading frame 62)
- CDC25A (cell division cycle 25A)
- CFI (complement factor I)
- CTPS1 (CTP synthase 1)
- CYP4B1 (cytochrome P450 family 4 subfamily B member 1)
- DUSP6 (dual specificity phosphatase 6)
- FBLN1 (fibulin 1)
- FOSL1 (FOS like 1, AP-1 transcription factor subunit)
- GPD1L (glycerol-3-phosphate dehydrogenase 1 like)
- GPNMB (glycoprotein nmb)
- GPX3 (glutathione peroxidase 3)
- HES1 (hes family bHLH transcription factor 1)
- HSPA1A (heat shock protein family A (Hsp70) member 1A)
- ID4 (inhibitor of DNA binding 4)
- IFRD2 (interferon related developmental regulator 2)
- LTB (lymphotoxin beta)
- MCM5 (minichromosome maintenance complex component 5)
- MCM6 (minichromosome maintenance complex component 6)
- MMP7 (matrix metallopeptidase 7)
- MSH6 (mutS homolog 6)
- MYC (MYC proto-oncogene, bHLH transcription factor)
- NKX3-1 (NK3 homeobox 1)
- NUP62 (nucleoporin 62)
- PPIF (peptidylprolyl isomerase F)
- PTGS2 (prostaglandin-endoperoxide synthase 2)
- RGS2 (regulator of G protein signaling 2)
- RPL27A (ribosomal protein L27a)
- RPL37A (ribosomal protein L37a)
- RPL38 (ribosomal protein L38)
- RPS11 (ribosomal protein S11)
- SEMA3C (semaphorin 3C)
- SEMA5A (semaphorin 5A)
- SET (SET nuclear proto-oncogene)
- SFN (stratifin)
- SOX4 (SRY-box transcription factor 4)
- SPRY2 (sprouty RTK signaling antagonist 2)
- SRM (spermidine synthase)
- SRPRB (SRP receptor subunit beta)
- TGFBR2 (transforming growth factor beta receptor 2)
- TM4SF1 (transmembrane 4 L six family member 1)
- TMEM109 (transmembrane protein 109)
- WWTR1 (WW domain containing transcription regulator 1)
- ZFP36L1 (ZFP36 like 1 zinc finger CCCH-type)
